Silenced gene: PPM1J
Species: Homo sapiens
Database: CM4AI KOLF21J CRISPRi Gene Perturbation Atlas, Harmonizome

Up-regulated genes (270):
AANAT, ABCC9, ABCG5, ABHD13, ABRA, ACTC1, ADAD2, ADAM20, ADGRA1, ADGRF5, ADRB1, AGTR1, ALOX15, ALOX15B, ALPK2, ANAPC10, ANGPTL7, ANKRD33, ARHGEF38, ASB5, ATP5MGL, BCL2L15, BHLHA9, BNC1, BST1,
C10orf90, C1QTNF9B, C2CD4B, C2CD4D, C8orf48, CABCOCO1, CALCOCO2, CAPN14, CBLIF, CCN6, CCNA1, CCR4, CD14, CD177, CD84, CDH12, CDKN2A, CELA2A, CFAP157, CFAP299, CHMP5, CIB1, CKS2, CLDN16, CLEC12A,
CLEC4G, CNPY1, COL17A1, COL6A5, COLEC10, COMMD1, COPS2, COX6A2, CRABP1, CST1, CYP26C1, DAO, DERPC, DES, DIXDC1, DKK1, DMBX1, DOC2B, DUXB, DYNC1LI1, EBF2, EEF1G, EGR2, ENPP3, EOMES,
EREG, ERN2, ESX1, ETDA, F7, FAM216B, FAM9C, FBXL8, FCHO1, FES, FGL1, FOXL1, FSTL5, GARIN1A, GBP3, GBX1, GIMAP2, GLT6D1, GMNC, GNGT1, GOLGA6D, GOLGA8T, GPR101, GPR26, GPR61,
GPR75, H2BC13, H4C14, HBA2, HDAC11, HES7, HIC1, HK3, HLA-DOB, HS3ST6, HSPB9, HTD2, HTR2B, IFIT1B, IFT57, IGBP1, IMPDH2, INSL6, ISM2, ITGA8, ITGAX, JAML, KCNK12, KCTD4, KIFC1,
KLHL1, KLK3, KLK6, KRT23, KRT40, KRT77, KRT80, LCN8, LGSN, LMAN1L, LOC124900192, LRRC46, LRRC72, LRRC73, LRRD1, LTBP4, LXN, MAB21L4, MACC1, MAGEB1, MAP1LC3C, MAPK7, METTL15, MFAP4, MLN,
MMP10, MPL, MRC1, MT1A, MYH13, MYO1A, NACA2, NAT16, NBEAL1, NDUFAF6, NGB, NKPD1, NMBR, NMUR1, NWD1, OASL, OR2A1, OR56B1, OR5B12, OR5H1, OR9Q1, PAPOLB, PARP2, PAX7, PDCD1LG2,
PDILT, PGA5, PGR, PIGL, PLAAT2, PLAC9, PNOC, POGLUT3, POLD2, POU5F2, PPBP, PPP1R14C, PPP1R14D, PRB2, PRDM16, PRDM6, PRG4, PRKD1, PRKDC, PRR20G, PRSS55, PSKH2, PSMA8, PTGFR, PTPN22,
PYHIN1, RABGAP1, RASAL3, RELA, RGCC, RGPD4, RGS17, RNF112, RPL23, RTKN2, RWDD2A, RXRG, SCAF11, SCN10A, SDR16C5, SEC22B, SERPINA6, SH2D6, SIGLEC9, SLC10A5, SLC25A34, SLC25A46, SLC38A8, SLC6A14, SLC6A6,
SLC7A14, SLX1A, SMCO3, SMPD1, SOSTDC1, SPAM1, SPATA31H1, SPATA9, SPEF1, SPMIP3, SRF, SRXN1, STRC, STYXL2, SYTL4, TAF9B, TBPL1, TCAF2, TDO2, TDRD9, TEKTL1, TEX53, TIGD6, TMEM176B, TMEM250,
TMSB15C, TNIP3, TNR, TRIM67, TRPC5OS, TSPAN12, TTR, UGGT2, USB1, WFDC1, ZBED6, ZBTB14, ZBTB34, ZC3HC1, ZIC4, ZMYND10, ZNF57, ZNF680, ZNF70, ZNF730
